Organism: Homo sapiens
Source: Harmonizome dataset Carcinogenome Chemical Perturbation Carcinogenicity Signatures
Set type: small molecule perturbation
Association: gene-small molecule perturbation associations by differential expression of gene following small molecule perturbation
Measurement: gene expression by L1000 assay

Increased expression (26):
- EPHB2 (EPH receptor B2)
- IKBKE (inhibitor of nuclear factor kappa B kinase subunit epsilon)
- P4HTM (prolyl 4-hydroxylase, transmembrane)
- MLLT11 (MLLT11 transcription factor 7 cofactor)
- PPARG (peroxisome proliferator activated receptor gamma)
- ABHD6 (abhydrolase domain containing 6, acylglycerol lipase)
- NOL3 (nucleolar protein 3)
- NOSIP (nitric oxide synthase interacting protein)
- INPP4B (inositol polyphosphate-4-phosphatase type II B)
- CYCS (cytochrome c, somatic)
- TIMM17B (translocase of inner mitochondrial membrane 17B)
- UBQLN2 (ubiquilin 2)
- RRAGA (Ras related GTP binding A)
- PIH1D1 (PIH1 domain containing 1)
- SRC (SRC proto-oncogene, non-receptor tyrosine kinase)
- ANO10 (anoctamin 10)
- ADGRG1 (adhesion G protein-coupled receptor G1)
- CIAO3 (cytosolic iron-sulfur assembly component 3)
- ABCC5 (ATP binding cassette subfamily C member 5)
- ATG7 (autophagy related 7)
- COPS7A (COP9 signalosome subunit 7A)
- FPGS (folylpolyglutamate synthase)
- GSTZ1 (glutathione S-transferase zeta 1)
- PLEK2 (pleckstrin 2)
- CCRL2 (C-C motif chemokine receptor like 2)
- KIFBP (kinesin family binding protein)

Decreased expression (24):
IARS2 LDHD SCAND1 ELAC2 ADI1 KDM3A LAP3 ACAA1 CASP7 ZNF586 WASHC4 FGFR4 AZGP1 GOLT1B RNF167 GNAS TSEN2 HLA-DMA CCNB2 OXA1L SNX11 TXNDC9 FANCI PLEKHJ1

Gene list: CRCGN014_HEPG2_3H:H22
dimpylate 20.91 um perturbation at 3 h in HEPG2 (Carcinogenome)
